Gene list: CPC013 PC3 24H-BRD-K19181733-10.0
Species: Homo sapiens
Database: Enrichr library LINCS L1000 Chem Pert
Set type: genes differentially expressed after treatment with a drug or compound
Resource: https://clue.io/

Up-regulated or higher (16):
- KDM4A (lysine demethylase 4A)
- CBFA2T2 (CBFA2/RUNX1 partner transcriptional co-repressor 2)
- DPT (dermatopontin)
- DSG2 (desmoglein 2)
- L1CAM (L1 cell adhesion molecule)
- MRPL24 (mitochondrial ribosomal protein L24)
- SMC1A (structural maintenance of chromosomes 1A)
- ADH5 (alcohol dehydrogenase 5 (class III), chi polypeptide)
- LOC220594
- HTR5A (5-hydroxytryptamine receptor 5A)
- PMVK (phosphomevalonate kinase)
- APOE (apolipoprotein E)
- RAP2A (RAP2A, member of RAS oncogene family)
- NPAS1 (neuronal PAS domain protein 1)
- NOTCH1 (notch receptor 1)
- AMOT (angiomotin)

Down-regulated or lower (4):
AP3S2 COLGALT2 HEMK1 OXCT1
